AB-04-MQ83_0.01uM
Homo sapiens, Harmonizome dataset NIBR DRUG-seq U2OS MoA Box Gene Expression Profiles

Dose=0.01uM (Novartis)

Set type: drug perturbation
Association: gene-drug perturbation associations by differential expression of gene following drug perturbation
Measurement: gene expression by RNA-seq

Increased expression (7):
APRT, RPL12, CSNK2B, TIMM8B, NBEAL1, PPDPF, ROMO1

Decreased expression (1):
- SNAP29 (synaptosome associated protein 29)
